Cell-essential genes in G440NS-Cas9
Homo sapiens, BioGRID ORCS

Hit genes have a minimum BF of 3

Cells: G440NS-Cas9 (Glioblastoma Cell Line)
Setup: Timecourse, 14 Doublings
Phenotype: cell proliferation
Library: TKO (Toronto Knockout) v1 (CRISPRn, knockout, Cas9)
Format: Pool, negative selection
Genes scored: 16975
Analysis: BAGEL
Hit criterion: Score.1 (Bayes Factor) > 3.0
Study: MacLeod G (2019), PMID 30995489

Hits (1752):
XPO1, SNIP1, EFTUD2, RPS5, TICRR, DDB1, RCC1, ZNF407, PSMA1, CCT2, EIF3A, DDX21, SCFD1, RMP24, LAS1L, DIMT1, OSGEP, SF3B1, UBA1, CCT7, ATP6V0B, TONSL, RPS19BP1, SMC2, SRSF1,
POLE2, EIF3B, TXNL4A, UTP23, PRPF19, NAA25, JUN, RRS1, CCT3, DIS3, IMP3, WWTR1, COG2, FASN, POLR3A, CEBPZ, XRN1, DDOST, NAPRT, RPL18, NUCLEOLIN, RANGAP1, EIF3I, XRN2, NVL,
POLR1C, PSMB4, CIAO2B, TMED10, ILF2, SF3B5, PWP2, NCBP1, NSMCE3, SNRNP48, NRF1, MIS18BP1, POLR2A, CCT4, RNGTT, RBM25, UTP4, NOP16, DBR1, PSMB1, CENPA, POLR1A, PDCD11, POLA1, SMC4,
PRPF4, DDX46, CDC123, KPNB1, EEF2, NKAPD1, UTP20, GNL2, WDR3, WDR70, THOC2, RRM1, CDC5L, POLR2L, GTF2B, PCNA, ACTR10, SF3B3, VCP, KIF18A, HAUS5, TUT1, CIAO1, CCT6A, EXOSC3,
UTP25, TAF1B, CDK9, CSTF1, RTF1, DDX56, IARS1, NHLRC4, COPA, NOL6, CHMP2A, AASDHPPT, LRR1, GTF2H4, POP5, RFC4, PSMG3, PPP1R15B, DSCC1, CDC16, LARS1, DGCR8, CHEK1, DOLK, SSU72,
POLR1B, EIF3G, ALG14, PNN, ATP2A2, ORC6, SFPQ, GTPBP4, RINT1, NBAS, PI4KB, SNRNP70, POLR1F, RPL12, DTYMK, TOP1, RNPC3, SPDL1, DDX23, TARS2, KIF11, NELFA, EXOSC8, PMPCB, SRSF7,
TRAPPC8, FARSB, TRIAP1, MCMBP, PPP1R12A, PHB2, TIMM10, ZFC3H1, PRPF3, DTL, DYNLRB1, ACO2, NOP56, MYC, HCFC1, RPP21, LSM7, CENPW, MRGBP, SYS1, EIF2B2, CCND1, NLE1, TBCD, NAPA,
NSF, RRP12, UTP18, TTC27, NCKAP1, AAMP, MCM6, MCM2, ZSWIM5, DDX41, VRK1, DHX9, TACC3, EXOSC6, PSMA5, POLR3K, ATP6V1A, FLII, BDP1, ELP5, BUB3, EXOSC4, HDAC3, YY1, PAK1IP1,
IMP4, HYOU1, RMP64, CINP, MRPL13, NIP7, ANAPC5, UPF2, KAT8, AARS2, CENATAC, VHL, E2F3, CENPM, UBE2G2, SNAPC3, EIF6, CDT1, ARCN1, BRAP, TUBG1, GUK1, VPS28, POLR1H, PPIL4,
DDX20, MED11, NOL10, POLR2C, EIF2B1, DNTTIP2, SF1, TMEM176A, DDX52, TERF2, FBL, ALG11, TWNK, CDK6, CIAO3, LTO1, RPN1, QARS1, RPP25L, LUC7L3, TRAPPC4, PRMT5, SPACDR, NFS1, UBA2,
DNMT1, COPS6, NDUFC2, EIF3D, RAE1, ATP6V1B2, ARMC7, RFC2, DDX47, RAB11FIP5, SEL1L, DMXL1, ELAC2, AUTS2, NCAPG2, SARS1, RPL8, FARSA, PES1, CDCA8, NOP14, DOT1L, NAE1, INTS6, HOXD9,
GET1, TPX2, CWC22, SLC25A36, RPA1, AFG3L2, PFDN2, DNA2, MRPS28, PSMG1, PSMD11, CPSF2, SUPT6H, ANAPC2, UTP11, DDI2, NUBP1, THAP1, COMTD1, TANK, KMT5B, DPAGT1, INTS9, SLU7, BCL2L1,
EXOC8, CSRP3, MRPS11, TCP1, DFFA, ZBED2, SLC52A3, U2SURP, POLA2, DCP2, PSMD1, SS18L2, CENPE, DDX59, DNAJC2, CUL4B, PNKP, ZC3HC1, CUL3, FNTB, PPP1R3C, STX18, SCAP, COPB2, PSMB2,
PSMA3, CHMP4B, TLN1, TIPARP, VPS52, FRRS1, MCM7, POLR2B, MCM3, CTDP1, GNL1, HAUS3, FGF12, CBARP, TMED9, DHX37, MRPL39, PDCL, NUDT21, CNOT3, TMED2, SPC25, PRPF31, MIMS1, NAT10,
POP1, NOL7, DAD1, OTP, SOX2, ZC3H8, EIF2B5, CTR9, ACACA, APEX2, CPSF1, THG1L, RIOK2, RBM28, AARD, WDR43, GTF3C5, TRMT5, TRMT6, KIF23, THOC5, ACSL3, ALG1, SDK1, SKA1,
TSR1, METTL16, HNRNPM, CLTC, ECD, GGPS1, SPOUT1, ABCF1, HNRNPU, NCAPH, CARS1, DHDDS, COPS3, PLK1, FBXL17, RAPGEF1, GARS1, ZSWIM8, C8orf33, ACOT11, YWHAB, ING3, SPCS3, TIMM50, NMT1,
ANKRD36C, MYBBP1A, RPN2, SRP54, MAK16, COG1, NDUFB5, ATP5F1B, RPL13, BTRC, PSMC2, YTHDC1, SHQ1, NSL1, ORM1, NARS1, DROSHA, MCM10, DSN1, UNC50, OXA1L, COPB1, TBP, MRE11, CHCHD2,
WARS1, ZSCAN31, HK2, ARL2, QRFP, SELENOS, GTF3C2, DHX8, NDUFB8, SPTLC2, RPS15A, NUP85, RRH, MRPL57, PCBP1, MRPS24, EPM2A, UFD1, ZZZ3, PMVK, SMG7, RWDD1, RFC3, PSMA7, RNF8,
MORN1, MELK, POLR2D, CENPK, PDCD7, RPL27A, RAF1, MSH3, USPL1, KRI1, POLR3H, SEC16A, OIP5, SF3A3, DERL2, DRC4, SKIC8, DDX18, ALG13, EDAR, CSNK2B, BRF2, PPIL2, ARFRP1, LTAP1,
CCNDBP1, ROMO1, KLHL38, PHF24, NCAPG, UROD, RPL31, CENPP, POLG, SNAPC2, KCND3, KTI12, DNAJC9, TM9SF3, RPL10A, LAYN, SNRNP35, IBA57, SACM1L, PHB1, PGD, YEATS4, WDHD1, POLR3B, ADAR,
EIF4A3, ZNHIT6, CDX1, YIPF3, CEMIP2, GTF2A1, BOD1L1, HSPA14, PLAAT5, PRP4K, UBTF, INTS15, AVEN, TSR2, KAZN, PABPN1, LONP1, AIFM2, CEP192, DKC1, IPO11, RCL1, EXOSC1, CEBPE, WDR74,
DDX39B, RPL11, LRRTM2, SYVN1, TRAIP, RPL36A, COG6, UPF1, YARS1, TRAPPC3, NDC80, ZFYVE26, RABGGTB, ARL6IP4, COMMD2, LIX1L, LINC03040, ADORA2A, EIF3L, POP7, SMNDC1, AHSA2P, RPS2, VARS1, DONSON,
TRNAU1AP, FEN1, DBI, CXCR1, TAF6, GTF3C1, DNAJC11, SF3A2, C1orf122, CPTP, NDUFA2, CTSG, FAM43A, SMG1, RCSD1, COPE, RACGAP1, FBXO44, CNOT1, BIRC5, FAM151B, FANCC, PTAR1, POLR1E, MARCKSL1,
NOPCHAP1, HOATZ, BUD31, ITGB1, TOPBP1, GMPPB, DIAPH3, NOC4L, SRSF2, PCID2, DCTN5, IWS1, GET3, COMMD6, SLC34A3, UTP15, EXOC1, RPAP2, PSMC3, WDR1, TBX15, HUS1, MRPL53, CHMP1A, GPN1,
TRAPPC11, CRYBA2, PAXX, RPP40, NUP153, CCNL1, LRRC36, HMGCS1, ANAPC4, CADM2, SRP72, RANBP17, DICER1, XAB2, SART3, SART1, ERCC3, SOX13, UROS, SAMD11, ORC2, PPP1R10, PTBP1, RUVBL1, TMEM221,
FBXL6, PSMC6, RUVBL2, MFAP1, CYP26C1, NDUFS2, RBM48, UBXN4, BORA, PPP1R8, EIF5B, CTDSP2, TIMELESS, PTPN23, BAP1, VPS13D, POLD3, CHD5, MAIP1, TFAM, SAE1, PPDPF, MARF1, CENPT, MAGEB18,
LRRC73, KDM5C, DNM1L, HOXB6, CHAC2, DMAP1, OR2D3, NOL8, CREB3L4, MASTL, TOP2A, RPP38, CDC20, RPS6KL1, MRPL46, GRB2, SLC37A2, ANAPC11, DOCK7, CHD4, CPSF3, ARPC4, MED8, INTS8, LRRFIP1,
ALG2, WDR33, CCDC88A, U2AF2, ASGR1, ADAM30, PLSCR1, GBF1, KCNH1, WFDC12, GET4, BAZ1B, APOBEC1, SMG9, MFN2, PRMT1, RPLP2, DDX6, TSPAN33, ZNF830, AFG2A, SNRPD3, MRPS17, DDX55, INSM2,
MED18, SNW1, MOAP1, INO80, C2orf69, ISG20L2, GALNT5, SEC61B, SNRPD2, CUL1, MCM4, GPA33, SQSTM1, PARP10, CACNG4, CDK2, MTRFR, MED6, SDAD1, MARS2, CCDC142, RBX1, MCAT, KANSL2, KDM3B,
SLC6A12, PAFAH1B1, OR5D14, MDGA2, JADE2, GNG13, ARHGAP12, TUBGCP4, MBTPS2, AP3S1, API5, BCL2A1, EIF3H, EMP1, ARL4C, CT47B1, NUF2, TRMU, RD3L, TFE3, FBP1, RPL10, TMEM41B, POLR2H, BBS7,
MMP14, WDR46, DHX15, NCOA7, OSBPL8, TRIM13, CCNA2, NSMCE4A, DNAH14, SLC35B1, P4HA2, WDR25, UBR2, OR6X1, SEH1L, EIF5, BRD4, RBM17, ARL1, FSAF1, CCDC71L, IL38, GANAB, NPAT, ARID1B,
TIMCC, AGRN, DNAJA3, CPN1, PARN, DENND3, SPINT1, TARBP1, CCDC39, GPS2, NUDT8, ATP5PB, S100A5, MPZL1, ACHE, UBL4B, ALDH9A1, TBCC, KIF21B, SLPI, RFX4, RBMX, PLOD3, VPS25, PLPP4,
COX6C, STK35, PRRC1, HTR7, DHX35, TSNAXIP1, POLD2, PLA2G4D, OTOR, TBCE, MALSU1, TMEM54, MRPL43, TMPO, DCAF10, MOGS, CYP4Z1, CD3E, OTUD6B, TEFM, LSM11, CWC27, H3-3B, MRPS9, RRAGD,
TRAPPC13, CAPN13, KANSL3, CSE1L, PI4KA, GALNT15, DCPH1, RANBP2, PPP1R11, TMEM184B, C17orf100, UTP6, MIPEP, KIF17, STIM1, PGK1, METAP1, RNASE4, IDI1, VPS36, GPS1, RAC2, LSS, ALKAL1, NPVF,
HMGCS2, MACIR, POU2AF1, SLC31A2, FBXL3, EIF2A, AKT1, RNASEL, PARS2, SRFBP1, DCAF4L2, TRAPPC1, EMILIN3, TNFRSF6B, FBXW11, GMNN, COL5A2, GSPT1, CCT5, ZPR1, IRF5, CEP55, MINPP1, CKAP5, HTT,
MEAF6, MRPL28, TMEM266, BUB1B, ZNF382, BRIX1, METTL3, INTS7, NEDD4L, SBNO1, E4F1, TEX10, YWHAG, RPL3, STX16, NOC3L, FTSJ1, PSMA4, TMCC3, CLC, ORC4, SMG5, SEC13, ERGIC3, POMT1,
ZNRD2, DAOA, SPAG5, CDCA5, SGMS1, ZBTB35, PRDX6, TAAR6, NKX2-5, CHEK2, CRACDL, MON2, UTP14A, SYMPK, AQR, KLHDC10, GIPC2, UCK1, PTPN11, DPEP2, WDR11, SNRPE, QKI, GNL3, STN1,
SUPT16H, PPP4R1, SLC13A4, SLC7A4, ST3GAL1, SP100, CTNNBL1, RBM14, RCC1L, FES, TSG101, HJURP, RPS13, PRM1, WDR36, ARPC5L, EZH2, APEH, ATP5F1D, ARPC5, PINK1, MTPN, TRIP11, IARS2, CHRD,
SOD1, NSMCE2, LIN52, SRCIN1, ZNF589, MMS22L, MRPL45, TUBGCP2, XKR6, HSCB, CFAP298, MED4, ECH1, ZNF625, HAUS1, USP8, RNF19A, HSPA9, PRKAG1, CUL2, FXN, APRT, PEX14, LACRT, MAGEF1,
CST2, SLC39A4, WDR77, GADD45G, C5orf47, FZD6, PRPF8, GINS4, CLDN20, SOX9, TLR9, AFDN, PLAC9, SLC2A13, OGT, PRSS37, SPR, CCL27, H2BC17, CRLS1, IQCC, ADD2, GH2, DOK4, EPPK1,
ASH1L, GAREM2, ECT2, PDCD6IP, FAM221B, TRIM9, SLIRP-OT1, AIRIM, ARK2N, NUP133, NAA80, NRDE2, NUP205, HIBCH, ZNF251, THOC7, ZCCHC9, TAS2R3, LMAN2L, ZNF48, DCTN3, LCT, RPS6KA4, COPG1, COL9A3,
SEPTIN4, RSRC1, ITGA10, RRP15, APOA2, DYSF, GPR20, PMPCA, DRAM2, ATP6V0C, L1CAM, OPA1, POLE3, BBC3, GPRASP3, ZNF319, LRRC74A, NFASC, CARNMT1, IGSF9, BRWD1, EEF1G, RBBP6, LSM4, FECH,
PRPF38B, MDFI, PHF21A, DDAH1, MED30, EIF3M, TRAPPC14, ITPKA, RSL1D1, SRSF6, NFKBIE, SEC63, GPR82, CPOX, CTU2, KIAA1191, TRIB3, AP2A1, GGN, STXBP1, FOXB2, DLST, GPAA1, GOPC, RTRAF,
NTHL1, ZNF7, PRORP, USP19, AKNA, DYNLL2, WDR82, KRR1, ILK, SRBD1, CRIP1, FADS6, SUMF2, MAT2A, SKA3, UBA5, ESS2, LSM12, HSPA4L, GTF2A2, NKRF, GINS2, ANTXRL, LLGL2, LINC02694,
PHF1, SFSWAP, FANCL, NPY5R, PLAUR, RMI2, APOA1, ZMAT5, MEN1, LACC1, PIAS1, NCAPH2, ODF2, DCTN6, LIN54, KIF22, NFU1, TPR, MIGA1, NUP88, OR13G1, ERCC2, SH3GLB2, PSMD3, KNDC1,
RNASEH2B, HECTD1, MAPT, APOL5, DRC10, PSMD14, HSPA4, GPKOW, MRTO4, KAT2A, ASB6, RPS11, CIAO2A, GPR153, ITGB6, PPWD1, TBPL2, TUBGCP3, PDE4D, NKAP, PTPMT1, KRCC1, CDK7, CCDC184, LRP6,
IGFL1, SURF6, CNKSR1, GPX8, CEBPB, ARHGAP15, ADRA1D, TLR2, PSMB7, PANK4, CLEC3B, TM2D2, RPS4X, PPA2, ADAM17, RARS1, SMARCA5, PNO1, ACTR6, CWF19L2, YAE1, LINC02905, PIGP, RPL7, VPS13B,
PXT1, GLIS3, C6orf163, DERL1, PRR23E, SMC5, SLC35F3, PRND, ASB9, LTV1, BRCA1, ZNF23, CSPP1, PPP4C, CRISPLD2, ELOVL4, PYCR1, HSD17B12, TRRAP, SNRPB2, C15orf40, DYDC1, ELP4, SURF4, ZNF75A,
GPR31, FPGT, NR2F2, WNT7B, RAD51D, SAP18, NDST1, CD44, RPE, ZER1, FAM133A, CFAP36, PREB, OPTN, BTBD16, NYAP1, ZFYVE21, SPINK4, CRIPT, VMA22, BHLHE41, RIPOR2, ANKAR, GKN2, PECR,
CAMK2B, SASS6, RAD1, MMP28, VSTM5, RPS6KA5, DGCR2, BAMBI, NPC1L1, PTTG1, HSPA8, SFT2D1, TRIM52, DCTN1, SMIM29, PCOLCE2, RPL4, ERCC6L, DDX42, MORN2, RPS29, TGDS, TCEA1, PLA2G6, PCCB,
TNPO3, SNX32, LMNA, TEX44, BPNT1, LAT, NTMT1, SHMT2, UBE2H, RBM33, LSG1, KRTAP12-2, EMX1, RNF113A, GTF3C3, NONO, ANLN, URI1, COX11, NOXA1, REG4, ETV3L, TMIGD2, MRPL44, TMED7,
MFAP5, CHGA, CLEC12B, OR2K2, TMEM258, SIN3A, SPDYA, NIT1, STRADA, MRPL19, MLX, PIAS3, EIF1, BRD7, CRKL, TIMM23, SERPINF2, COX10, MARS1, SLC29A2, CKAP2L, RIMOC1, MMD, DDX24, HINFP,
HBS1L, NUP93, GCNT2, SAR1B, SHISA4, DRAP1, LRMDA, ZNF80, RARS2, FAXC, DHX36, FBH1, GKN1, ISCU, DKK1, TCEA2, SEPTIN8, ARHGEF19, THAP11, EGFL7, KNTC1, STXBP3, MCUR1, ALPK3, SLC4A4,
CASD1, UXT, RPS18, PDCD5, CCNK, TCN1, RNASE11, TMEM150A, ITM2B, MRAP2, NOTCH1, KCNQ2, RBBP5, MAPK15, PDRG1, RAD51, RPL9, UQCRH, DDX51, GPR12, RPP14, ZC3H15, SLC30A5, SACS, USHBP1,
TPST1, NUDT15, RTF2, SEZ6L2, PPAN, INTS1, GPD2, ERGIC2, OR52B2, MSL2, MYRF, PRDX1, FAM111A, TOGARAM1, TRAPPC12, SLC25A26, KATNB1, MZB1, MAP7D2, KRT72, RRP1, SBF2, NFE2L1, KLHL26, FBRSL1,
MEPCE, U2AF1, ZFPL1, MRPL9, RAN, LGI3, SF3B2, POLR3C, ATL2, EBAG9, MLF1, NFATC3, WNK2, PAPOLG, PDE6D, PRELID3B, MRPL10, TAF12, KIF4A, ZNF346, RASL10A, DQX1, ZNF609, TRIM16, NSD2,
EFNA3, SLC22A23, PRDM13, FTSJ3, BTF3, MRPL37, COG8, PGS1, HIPK3, MEA1, CCND2, TTC32, STK39, SCO2, CAMLG, OR1Q1, GLI4, BCL7C, DNAJA4, SRF, ACAP3, TMEM259, ODF2L, CATSPERZ, SRSF11,
BCKDHB, POT1, ZDHHC11B, ANGPTL3, PKN2, ACOT2, NASP, DDX10, RAB7A, SMIM1, NEGR1, PILRA, MTIF2, ZNF443, IFNL1, NAGPA, PTGES2, CNPY2, PGRMC2, TMEM18, POLR1D, UBR4, EIF4A1, FGFR4, MSRA,
UBE3D, GSTZ1, TIMM29, UQCRC1, RPSA, ZNF692, EXOSC2, QRSL1, ABT1, ZCWPW2, PSMC1, SAP30, LIG4, DOCK6, ZP2, SH3BGRL, SUGCT, LKAAEAR1, EIF4EBP2, ABCF2, STRN, PTPRH, SCGB1C1, NOP10, BHLHE23,
GMNC, TBX21, SNHG32, LTB4R2, JARID2, ZNF22-AS1, DNAJC5G, ZNF300, CCDC97, INHA, EIF2S3, RPLP1, RCN2, GBP6, PHETA2, SYAP1, HLA-DPA1, SOCS2, OR4C15, PRPF40B, LONP2, NHLRC2, SH3PXD2B, SAMM50, TARS1,
FH, MCCC2, OR4D9, PF4V1, UQCRQ, AP1M1, NUP155, KNL1, LHX3, MSI2, MBOAT4, G6PD, NIBAN2, DSTYK, GLTP, MTRES1, CCKBR, CERS6, CENPO, PAXBP1, HPDL, BRCC3, ROPN1, EIF2B4, SPTSSA,
IFIT5, PPIL6, LALBA, FYRD1, HECW1, CFDP1, ARHGEF40, GPN3, BCCIP, HTATSF1, VARS2, MRPS6, GOSR2, ZC3H14, TRIM46, AUP1, SAMD10, GNB2, C19orf53, AURKA, CDIN1, BMS1, ZNF460, RTTN, CCDC7,
IRF2BP2, OR5W2, RPS6, C6, ANKRD44, C2orf72, OR2L5, TRMT61A, COASY, RBBP4, SHBG, REEP1, OR8D2, GNG12, CXXC1, PTK2, MATR3, NPAS2, SSR3, EXTL3, OLFML2A, HUWE1, ELP6, TNFAIP6, MOS,
GLS, IL5, TPST2, GGCX, MTOR, NEUROD2, TOP3A, NHP2, CCNH, UACA, RBBP8, PLD3, MRPL12, MTMR6, HNRNPK, KCNQ5, CTF1, CAPS2, ARMC12, EVL, RRAGA, SLC28A1, CELA1, EN2, SLC22A10,
TMX2, C1orf185, CCL26, AIMP2, FNTA, NUDT4, BARHL1, GRIPAP1, TAS2R5, SLC60A1, TTK, RPF1, TTI1, SLC7A6OS, CUL9, CCNT1, DEDD2, RPP38-DT, PPP2R5E, CLEC14A, RAB1B, TTC7A, ATP5F1A, SHOC1, CCNYL1,
SMURF2, EFNA4, NDUFB9, DEFB135, RNF114, PPP1R13L, CD2AP, MTREX, SNRPF, CFAP144, ZNF10, KIF14, ATP5ME, ZNHIT3, SSTR4, MCOLN2, KPRP, SIX4, INHBB, CAMK2D, TAF5, PDSS2, BLID, CMAS, KBTBD2,
GABARAPL1, TYMS, GTF2A1L, ACTR3, TMEM235, SERP2, VPREB3, ZBTB5, NUP214, USP9X, GCSH, RRM2, DAZAP2, COA6, IMPDH2, LMTK3, RHOA, SLC9A6, ARHGEF33, CCNE2, GON7, C16orf96, HNRNPH3, C2orf66, SPSB2,
MAGOHB, LPIN1, SLC35E2B, GNL3L, TOMM7, ROR1, CAPZB, CFAP144P1, TUBGCP5, BORCS8, RPRD1B, RNF144A, DHFR, BUD23, ZBED8L, ASPRV1, PPP6R3, ABCA10, CNNM3, MARVELD2, CRP, ZEB2, ECRG4, LGI1, HDIP1,
NFKBIA, PIPOX, TRIM4, TYW2, GSPT2, METTL26, UCHL5, CYB561D1, RPL19, SEC61A1, MBD2, YRDC, TIMM44, METRNL, RTN4RL1, ZFYVE9, FOSL1, PRAF2, STX5, TCERG1, PDK2, FAM50A, FUT8, ZNF449, HEATR5B,
MT4, ELL3, PEX39, RNF152, RIF1, MED14, GPR156, FRRS1L, ASXL2, SUSD2, SOX11, CDC73, PRPH2, ORC3, KIRREL3, GBA2, PDE10A, SOX5, S100P, GAL3ST1, TOR1A, NID1, FANCE, TEDC2, NUP62,
ZMYND10, SLC7A14
